Gene set: WEE1 knockdown 96h MCF7
Species: Homo sapiens
Database: Enrichr library L1000 Kinase and GPCR Perturbations
Set type: genes differentially expressed after knockdown, knockout, mutation or overexpression of the named gene
Resource: https://clue.io/

Up-regulated or higher (300):
ABCB8, ABCC5, ABCC9, ACOX3, ACR, ACTG1, ADAM22, ADAMTS9, ADGRB3, AFF3, AGTR2, ANKMY1, ANKRD53, ANXA2P1, AP2A2, AP5Z1, APBB2, ARHGEF12, ASCL3, ASMTL-AS1, ATP2B3, ATPAF2, ATXN7L1, B3GNT1, B4GALT7,
BET1L, BFAR, BLTP1, BMP1, BMP15, BRSK2, BTBD7, BTF3P11, C2CD3, CABYR, CACNA1G, CAPN10, CCAR2, CCDC22, CCDC30, CDC14A, CDK20, CDK5R2, CDKL5, CFAP46, CFAP74, CHD5, CHPF2, CHRNA1, CHRNA2,
CHST10, CLCN5, CLOCK, CNOT4, CNTN5, CNTN6, COL4A3, CORT, CSHL1, CSNK1E, CTAGE11P, CTIF, DCAF6, DGCR11, DLC1, DLGAP1, DLGAP2, DLX6, DNAAF1, DNAH6, DNAI1, DNAI2, DNAI4, DNAI7, DPY19L1,
DPYSL4, DRD1, DTNB, DUSP21, DYNC2H1, DYNC2I1, EIF4G3, ELAC1, ELOA2, EMC1, EMILIN2, ENOX2, EPB41L5, ERC2-IT1, ESRRB, EXT2, FAM20B, FAM234B, FEZ2, FGFR2, FHIP2B, FKRP, FLJ11292, FLJ13224, FMO6P,
FOSL2, FZD8, GADD45GIP1, GAGE1, GARNL3, GH1, GNRHR, GPR37L1, GPR39, GRIN2B, GRM1, GSN-AS1, GUCY1B2, HBB, HEMK1, HES2, HMGB1, HNF4A, HOXD12, HTR7, HTR7P1, ID2B, IFNA1, IFT140, IFT38,
IL36R, IL5RA, IMPG1, INPPL1, INSL5, IQCK, JMJD7, KCNE1, KDM4B, KIF1C, KIF25, KIF25-AS1, KIF26B, KLHL9, KLK15, KMT2A, LAMB2, LAMB4, LARGE1, LCAT, LINC00474, LINC00588, LOC257152, LOC400084, LOC51145,
LZTR1, MAGEL2, MANBA, MAPK4, MATN1, MCFD2, MCM3AP, MEAK7, MED31, MILR1, MINDY2, MIP, MLLT1, MMP11, MMP24, MPL, MR1, MRAS, MSH3, MUSK, MYO15A, NBAS, NCLN, NDUFAF7, NEK1,
NEUROG3, NPAS3, NPTXR, NR5A1, NRG2, NRP2, NRXN2, NSFL1C, OGFOD2, OMP, OR10C1, OR10H1, OR2H1, OR3A2, OR5I1, OSBPL10, PARP11, PCDHA2, PCDHGB6, PCLO, PCNX2, PDE6A, PEX16, PGR, PHYHIP,
PICALM, PIERCE1, PIWIL2, PKNOX1, PLCH1, PLK3, PNLIPRP2, POFUT2, POU3F4, POU6F2, PPIAL4A, PPP3CA, PRCP, PRLR, PSG1, PSG2, PSG7, PSTPIP1, QSER1, QTMAN, RAB1A, RAB40A, RAB4B, RBBP9, RFX3,
RNF167, RPGR, RPL10A, RPL24, RPL29, RPS16, RPS20, RS1, RUFY3, S100G, SCAND1, SCAND2P, SEMA3D, SEMA3F, SFI1, SIGLEC5, SIRT4, SIRT6, SLC12A4, SLC2A11, SLC35F5, SLC52A1, SLC8A2, SLITRK2, SMG6,
SMPD1, SNAPC3, SNTG2, SOX30, SPAG8, SPATA31F2P, SPEF1, STOML1, STX1A, SYP, SYT13, SYT5, TACR1, TAF1, TAS2R7, TBC1D22A, TBX1, TCP10L, TECTA, TEX14, TEX28, TLX2, TNFRSF10C, TNK2, TNP2,
TOM1, TRIM23, TRIM3, TRPC3, TRPC5, TRPC7, TTLL1, TTTY2, UBE3C, URB1, USP46, VPS16, VPS53, VPS9D1, WDR25, XYLT2, YIPF6, ZBTB44, ZC2HC1C, ZHX3, ZMAT3, ZNF132, ZNF280B, ZNF3, ZNF44

Down-regulated or lower (300):
CABP5, SLC19A4P, ADAM18, RPL3, NEU2, SLC25A30, ZNF814, OR7E24, CYP4A22, SLC13A2, SSH1, WNT10B, INVS, NUP42, G6PC2, TEX41, GPR31, NUP188, OR7C2, KCTD5, TAT, GNAT1, NFATC1, IFRD2, TAS2R4,
C3orf36, PHF2, ZNF646, AKIRIN2-AS1, OTUD7B, RPA3, FAM120A, IRF4, IMPG2, KRT84, CHRNE, GSTK1, ETFA, GJA9, BRAP, TNPO2, TAS2R9, TXNRD1, HNRNPA1, BRD7P3, TRPA1, SPACA1, OR10H2, AOC2, ADAM20,
FSCN3, HEYL, FBXO22, PHAF1, PRKACG, OR1F1, NUP85, STIL, SPTBN4, TRPM8, PMCH, DGCR5, ZNF771, BPNT1, NOX5, TMEM238L, HNF4G, EXOC6B, ZNF197, PTPRJ, CRYBB1, STX17, MAGEC3, CNOT9, AGBL3,
L3MBTL1, TBX4, CRYBB3, OR1D2, HPS6, GLRA1, NPHP1, PSMC3IP, SLC25A42, ARHGEF15, ARMC7, SFXN1, CYP2F1, NEUROD4, H2BC13, PCDHB1, CNGB1, NPVF, ALKBH4, TADA2A, KIF20B, PYGO1, ZNF41, SLC1A7, KPLCE,
BRME1, IDI2-AS1, ATAD5, CRHR2, KRTAP5-9, KIFC1, SMIM2, WASHC5, ATF7, DIAPH3, ZNF234, F2RL3, BUB1, RGSL1, SLC35A1, IL23A, SART3, TRPV5, OR2B2, PARN, TFAP4, GLI2, TRPM1, NCAPH2, HMX1,
ECE2, OR12D2, MS4A5, PCDHGA11, PCBD1, PIK3R2, CYP2U1, RBPJL, DOC2B, HNRNPR, HCN4, PDE7B, SLC28A1, HSF4, DGKE, ZNF493, CCDC82, TNFRSF13B, DSCC1, LMAN1L, IFNA5, SNX29, ALDOB, KCNJ9, KIF24,
LOC100287483, NUP88, ARPP19, ATXN8OS, OR7C1, FLJ11710, HCG4B, PAQR5, ZNF613, SNX29P2, CCDC102B, WAPL, NDUFAF5, SEC14L4, MSH4, ZSWIM1, HAUS5, WNT8B, GEMIN4, PRRG3, HR44, GPR25, NTN1, FRMD8, GCGR,
RAD51, GNRH1, HYAL3, PRDM11, EEF1B2, ZNF473, TRGV5, PPIA, CENPO, RGS6, LOC80054, KRT19P2, USH2A, FSTL4, ZNF574, FGF16, STRN3, TRBC2, FBXO4, HHLA1, CEP85, SMNDC1, NUDT7, ZC3H7B, BMP8B,
KCNH4, MASP1, GIPR, C13ORF41, ZNF384, FAM153A, MYL7, P2RX2, MED25, SLC9A3, MBD2, RPL13A, TMPO, ATP1B4, IFNW1, RABL3, POU4F2, LFNG, RBMY2FP, PTH, TRAIP, LRAT, KRT83, ZBTB7A, HEXA-AS1,
NPAP1, PRSS53, RTEL1, USP22, DRD4, POLQ, OR11A1, PBOV1, MT4, H4C13, HMGXB3, LOC100129648, SLCO1A2, MRM2, CCKAR, PLEKHG3, LINC00837, KLF15, PSORS1C1, AMELX, OR2J2, MRPL52, TBL1Y, ODAD2, TLL1,
PABPC1, RSPH6A, AOC4P, IP6K1, CNTNAP3B, FNDC8, FAM224A, VAMP7, KRTAP1-3, BPY2, ATP10B, PSG11, MUC3A, RAD54B, GSK3A, PLK4, FBXO21, TAS2R8, NUCKS1, CEP152, KRTAP5-8, LOC730227, KCNC2, GABRR2, OR7A10,
NIN, YIF1B, SLC34A1, CREG1, ELK4, NOX3, MAPK8, NYX, XCR1, IGHG1, CASR, DDX51, INHBC, KLKB1, OPRM1, AVP, OR1F2P, TERF2IP, QPCTL, KRT38, PAX4, CASP10, FOXC2, OR3A1, PCDH11X
